Set: MG-132
Species: Homo sapiens
Database: Enrichr library Proteomics Drug Atlas 2023
Set type: proteins whose abundance changes after treatment with a compound
Resource: https://www.nature.com/articles/s41587-022-01539-0

Up-regulated or higher (148):
- ABHD2 (abhydrolase domain containing 2, acylglycerol lipase)
- ABHD3 (abhydrolase domain containing 3, phospholipase)
- ABHD4 (abhydrolase domain containing 4, N-acyl phospholipase B)
- AEN (apoptosis enhancing nuclease)
- AKIRIN2 (akirin 2)
- AMOTL2 (angiomotin like 2)
- APOE (apolipoprotein E)
- ARL14EPL (ARF like GTPase 14 effector protein like)
- ATF6 (activating transcription factor 6)
- ATG101 (autophagy related 101)
- AZGP1 (alpha-2-glycoprotein 1, zinc-binding)
- AZIN1 (antizyme inhibitor 1)
- BAG3 (BAG cochaperone 3)
- BAHCC1 (BAH domain and coiled-coil containing 1)
- BAHD1 (bromo adjacent homology domain containing 1)
- BFAR (bifunctional apoptosis regulator)
- BLZF1 (basic leucine zipper nuclear factor 1)
- BRF2 (BRF2 general transcription factor IIIB subunit)
- BTG3 (BTG anti-proliferation factor 3)
- C4BPA (complement component 4 binding protein alpha)
- C5 (complement C5)
- CCDC112 (coiled-coil domain containing 112)
- CCN2 (cellular communication network factor 2)
- CCND1 (cyclin D1)
- CCND3 (cyclin D3)
- CCNE2 (cyclin E2)
- CD82 (CD82 molecule)
- CDC6 (cell division cycle 6)
- CDKN1A (cyclin dependent kinase inhibitor 1A)
- CDT1 (chromatin licensing and DNA replication factor 1)
- CHRNA5 (cholinergic receptor nicotinic alpha 5 subunit)
- CLK1 (CDC like kinase 1)
- CLU (clusterin)
- CPA4 (carboxypeptidase A4)
- CPE (carboxypeptidase E)
- CREB3L2 (cAMP responsive element binding protein 3 like 2)
- CYP4F11 (cytochrome P450 family 4 subfamily F member 11)
- DAPK1 (death associated protein kinase 1)
- DDIT4 (DNA damage inducible transcript 4)
- DEDD2 (death effector domain containing 2)
- DGKD (diacylglycerol kinase delta)
- DNAJB9 (DnaJ heat shock protein family (Hsp40) member B9)
- DUSP5 (dual specificity phosphatase 5)
- DUSP6 (dual specificity phosphatase 6)
- EMC4 (ER membrane protein complex subunit 4)
- ETS2 (ETS proto-oncogene 2, transcription factor)
- ETV5 (ETS variant transcription factor 5)
- F10 (coagulation factor X)
- F5 (coagulation factor V)
- FLYWCH1 (FLYWCH-type zinc finger 1)
- FOSL1 (FOS like 1, AP-1 transcription factor subunit)
- GEM (GTP binding protein overexpressed in skeletal muscle)
- GPATCH3 (G-patch domain containing 3)
- HERPUD1 (homocysteine inducible ER protein with ubiquitin like domain 1)
- HKDC1 (hexokinase domain containing 1)
- HMGCR (3-hydroxy-3-methylglutaryl-CoA reductase)
- HMOX1 (heme oxygenase 1)
- HRH1 (histamine receptor H1)
- HSPA1A (heat shock protein family A (Hsp70) member 1A)
- HSPA6 (heat shock protein family A (Hsp70) member 6)
- IER2 (immediate early response 2)
- IFFO2 (intermediate filament family orphan 2)
- IFRD1 (interferon related developmental regulator 1)
- IP6K2 (inositol hexakisphosphate kinase 2)
- JUN (Jun proto-oncogene, AP-1 transcription factor subunit)
- KLF5 (KLF transcription factor 5)
- KLHL21 (kelch like family member 21)
- LAMB3 (laminin subunit beta 3)
- LAMC2 (laminin subunit gamma 2)
- LAPTM4A (lysosomal protein transmembrane 4 alpha)
- LRRC58 (leucine rich repeat containing 58)
- MAFF (MAF bZIP transcription factor F)
- MAGEA12 (MAGE family member A12)
- MAGEA2 (MAGE family member A2)
- MAP1LC3B2 (microtubule associated protein 1 light chain 3 beta 2)
- MARCHF7 (membrane associated ring-CH-type finger 7)
- MCL1 (MCL1 apoptosis regulator, BCL2 family member)
- MCPH1 (microcephalin 1)
- MDM2 (MDM2 proto-oncogene)
- MIDN (midnolin)
- MORC4 (MORC family CW-type zinc finger 4)
- MORF4L2 (mortality factor 4 like 2)
- MPV17 (mitochondrial inner membrane protein MPV17)
- MYC (MYC proto-oncogene, bHLH transcription factor)
- NCOA4 (nuclear receptor coactivator 4)
- NDFIP1 (Nedd4 family interacting protein 1)
- NFE2L1 (NFE2 like bZIP transcription factor 1)
- ODC1 (ornithine decarboxylase 1)
- OSER1 (oxidative stress responsive serine rich 1)
- OSGIN1 (oxidative stress induced growth inhibitor 1)
- OSGIN2 (oxidative stress induced growth inhibitor family member 2)
- PCGF1 (polycomb group ring finger 1)
- PER2 (period circadian regulator 2)
- PHLDA3 (pleckstrin homology like domain family A member 3)
- PIM1 (Pim-1 proto-oncogene, serine/threonine kinase)
- PLEKHB2 (pleckstrin homology domain containing B2)
- PLK2 (polo like kinase 2)
- PMF1 (polyamine modulated factor 1)
- PPARD (peroxisome proliferator activated receptor delta)
- PPRC1 (PPARG related coactivator 1)
- PTOV1 (PTOV1 extended AT-hook containing adaptor protein)
- RAB40C (RAB40C, member RAS oncogene family)
- RASSF1 (Ras association domain family member 1)
- RBM23 (RNA binding motif protein 23)
- RBM48 (RNA binding motif protein 48)
- RFWD3 (ring finger and WD repeat domain 3)
- RND3 (Rho family GTPase 3)
- RNF145 (ring finger protein 145)
- RNF187 (ring finger protein 187)
- SARAF (store-operated calcium entry associated regulatory factor)
- SERPINE1 (serpin family E member 1)
- SESN2 (sestrin 2)
- SGCB (sarcoglycan beta)
- SIVA1 (SIVA1 apoptosis inducing factor)
- SNAI1 (snail family transcriptional repressor 1)
- SPRYD3 (SPRY domain containing 3)
- SREBF1 (sterol regulatory element binding transcription factor 1)
- STC2 (stanniocalcin 2)
- SYTL3 (synaptotagmin like 3)
- TBX3 (T-box transcription factor 3)
- TMBIM6 (transmembrane BAX inhibitor motif containing 6)
- TMEM59 (transmembrane protein 59)
- TNFAIP1 (TNF alpha induced protein 1)
- TNFRSF10B (TNF receptor superfamily member 10b)
- TNFRSF10D (TNF receptor superfamily member 10d)
- TNFRSF12A (TNF receptor superfamily member 12A)
- TNFSF9 (TNF superfamily member 9)
- TNKS (tankyrase)
- TP53 (tumor protein p53)
- TPGS2 (tubulin polyglutamylase complex subunit 2)
- TRIB1 (tribbles pseudokinase 1)
- TSPYL2 (TSPY like 2)
- TUB (TUB bipartite transcription factor)
- TUFT1 (tuftelin 1)
- TULP3 (TUB like protein 3)
- UBC (ubiquitin C)
- UPP1 (uridine phosphorylase 1)
- WSB1 (WD repeat and SOCS box containing 1)
- WSB2 (WD repeat and SOCS box containing 2)
- XBP1 (X-box binding protein 1)
- ZFAND2A (zinc finger AN1-type containing 2A)
- ZFAND5 (zinc finger AN1-type containing 5)
- ZMAT5 (zinc finger matrin-type 5)
- ZNF296 (zinc finger protein 296)
- ZNF3 (zinc finger protein 3)
- ZNF430 (zinc finger protein 430)
- ZNF436 (zinc finger protein 436)
- ZNF451 (zinc finger protein 451)

Down-regulated or lower (144):
MDK, ATP5F1D, SLC25A33, ASIC1, DNAJC15, SDC1, DDT, JMJD8, MANEA, ANP32E, SERPINC1, PNKD, GCAT, CLPX, HMGN3, MCEE, RAB3D, NMU, PTK7, EPOP, LIAS, DECR2, PTMA, POMGNT1, BLOC1S4,
HNRNPA1, PDSS1, CRIP1, LRFN1, NAA30, LYRM7, BCKDK, SDHAF4, DERPC, SEMA4G, MBP, TMSB10, PROSER3, SMIM12, GLRX5, CRAT, PAFAH1B2, MAP4K4, WIPI1, TACSTD2, RTN4RL2, GLCE, GAS6, TET3, GNPTAB,
FDX1, FAM3C, STX10, PDP1, COX10, HMGN4, TGOLN2, RNFT2, PET117, SP100, ERICH5, ELFN1, AKAP11, BCKDHA, SF1, ALCAM, CEBPZOS, GOLM1, BOK, NOVA2, ANKRD18B, ST14, PUDP, GPC1, ANP32A,
ICOSLG, CHST14, TIMMDC1, CELSR3, ACOX1, ARG2, TIMM23, MT2A, PDP2, PRORP, RASGRP2, MICOS10, GNG5, ANTKMT, SPINT1, OMA1, NCBP2AS2, FAM162A, TMEM106B, ERVMER34-1, GLG1, ONECUT2, RTN4R, PTCD2, SORT1,
ADAM19, CACHD1, SLC25A28, RPUSD4, NDUFA2, ANP32B, OXA1L, SET, DUSP22, WIPF3, ABHD14B, WWC2, NT5DC2, CCDC170, PIP4P2, NDUFB11, NDUFA3, COA5, NECTIN3, B2M, SEMA4D, CLDN7, PRKACA, SEZ6L2, H3C1,
TEX264, HOXA10, SDHAF3, TIMM8B, MTERF3, RWDD1, LRP11, NEO1, HNRNPD, LEPROTL1, MAN1B1, PROCR, MRPL55, ZBTB12, NAGS, ISCA1, SORL1, SEMA6B, MSRB2
